Organism: Homo sapiens
Source: Enrichr library LINCS L1000 Chem Pert Consensus Sigs
Set type: genes differentially expressed after treatment with a drug or compound
Resource: https://maayanlab.cloud/sigcom-lincs/#/Download

Up-regulated or higher (244):
ABCB1, ACAT2, ACKR3, ADIPOR2, AGL, AHNAK2, AMMECR1, ANP32E, ANXA3, APOA1, APOB, ASPM, ATAD2, AXIN1, BACH2, BIRC5, BNC2, BRCA1, BUB1, C2CD5, C3, CCL19, CCL5, CCNA2, CCND2,
CDC20, CDC25A, CDC25B, CDC45, CDC6, CDCA8, CEBPD, CELF2, CENPF, CENPM, CENPU, CILP, CKS1B, CLDN1, CNDP2, CNOT4, COL14A1, COL15A1, COL4A1, COL4A2, CRISP3, CRK, CST7, CTNNAL1, CXCL1,
CXCR4, CYP1B1, DCLK1, DDX39A, DEFA4, DHCR24, DHCR7, DHX29, DLK1, DMD, DNAJB6, DNAJC9, DTL, DTX4, EBP, EFEMP1, EIF5B, ELANE, ELOVL6, EMP2, EPB41L4B, ERG, ESPL1, F2R, FA2H,
FABP4, FANCI, FASN, FBN1, FDFT1, FDPS, FEN1, FGFR3, FOXM1, FOXO1, GADD45G, GINS2, GLI2, GOLT1B, GTSE1, HES1, HHEX, HIC2, HMGA2, HMGB2, HMGB3, HMGCR, HMMR, HNRNPM, HOPX,
HOXC6, HOXD1, IDI1, IL6ST, INSIG1, JPT2, KCTD12, KIF11, KIF15, KIF20A, KIF4A, KIT, KRT19, LAMP5, LIG1, LIPG, LMO2, LRIG1, LSS, MAN2A1, MBP, MCM10, MCM2, MCM3, MCM5,
MCM6, MCM7, MELK, MFAP5, MIS18A, MSH2, MSMO1, MTUS1, MYBL2, NAP1L3, NCAPG, NCAPH, NEK2, NETO2, NHERF1, NID2, NSDHL, NUP85, NUSAP1, ODC1, P2RX5, PARP2, PAX5, PAXIP1, PBK,
PBX1, PCLAF, PCNA, PDGFRL, PDPK1, PEG3, PHF10, PIK3R4, PITPNC1, PLBD1, PLCL2, PLK1, PLS3, POLA1, POLA2, POLE2, PPIF, PPL, PRC1, PRKCB, PRKCH, PRMT1, PRTN3, PSIP1, PTTG1,
PVALB, RAD51, RAPGEF5, RFC3, RGS5, RRM2, RRP12, RRS1, RTN1, RUNX3, S100A12, S100A7, S100A8, S100A9, SEMA3F, SERPINB2, SFRP1, SHCBP1, SHROOM2, SLC19A2, SLC25A15, SLC30A1, SMC2, SNCA, SORL1,
SPINK1, SQLE, SRGN, SYNE1, SYNE2, TACC2, TACC3, TATDN2, TCP1, TFPI2, TGFBR3, TGM2, TIMM22, TJP2, TMEM131L, TMEM97, TOP2A, TOP2B, TOX3, TPSAB1, TPX2, TRIM24, TRIP13, TSPAN12, TSPAN8,
TTR, TXNL4A, TYMS, UBE2A, UBE2C, UBL3, UBQLN2, UBR7, UPF3B, USP1, UST, VAMP1, VRK1, VWF, WASF3, WDR7, YKT6, ZMIZ1, ZWINT

Down-regulated or lower (247):
TBX2, RUFY2, SFXN3, RXYLT1, NVL, ALDH2, SLC67A1, RTN2, NUPR1, ILK, TLR4, FKBP1A, FGF1, RNF114, CFD, DMXL2, CALML4, SEMA5A, ANGPT1, CYB561, PCK2, IRF7, EXT1, SLC35A5, WIF1,
OXTR, PRSS21, CADM1, PILRB, APOC1, PLEKHB1, CSRP1, CDK5RAP3, AOC1, FTH1, IDO1, DKK1, TKTL1, SPATA20, ADM, GBP2, DYNC1I1, GLS, PWWP3A, ASNS, PLS1, TRIP6, CEMIP, UCHL1, FOSB,
LTBP3, TAGLN2, FBP1, IFI27, PTN, C5AR1, CCL18, DDIT4, SAT1, MMP12, KCNMB1, SIRT3, TAGLN, HOXA10, NEBL, XBP1, CXCL14, WFDC1, FOS, FOXC1, LMOD1, DAB2, LILRB4, MTMR11, TWIST1,
UBE2J1, ACP5, APOBEC3A, SULT1C2, CALCOCO1, ZNF277, IRS2, SLC34A2, NOL3, IKBKE, NDFIP1, GTPBP8, FEZ2, CDH3, ALDH3A2, MX2, RTN3, PGGHG, MMP19, CEBPB, C3AR1, NRN1, NEDD9, NPIPB3, EIF4EBP1,
PDZK1IP1, TNFRSF21, RFNG, CASP10, AMIGO2, MACF1, SATB2, AQP3, CCNL2, ASS1, LGALS3BP, CTSF, EVI2A, RRAGD, PMAIP1, OPLAH, CD4, NPDC1, MS4A4A, RUBCNL, RGS4, SSR4, ATF4, CTSH, STT3A,
PLOD1, LEPROT, PRKCA, TGFBI, HLA-DQA1, SSR3, SPOCK2, CCL8, C1QA, IFITM1, DNAJB9, MTHFD2, MME, MICAL2, LY75, MXI1, CDC42EP3, EPHX1, RNF167, IFI6, MPPED2, TIPRL, FMO2, FCGR2C, CUEDC1,
SLC15A2, P4HA1, RNASET2, FOXG1, ZDHHC4, SULF1, NFAT5, NDRG1, CCK, ADH5, CHI3L1, ST6GALNAC2, FOLR1, YTHDF1, GRB10, WT1, SERPINE1, AIF1, PDLIM7, MOXD1, HDAC9, SCGB1A1, ACOX2, TPM2, PHF20L1,
PCDH9, ADAM17, JCHAIN, SCG2, ZBTB20, GGH, COG2, GPM6B, APBB3, SCN3A, DKK3, DLD, SOCS3, CLIC5, RCN1, ID1, CYB5R2, FBXW12, DYNLT3, PTPRK, CD47, BTN3A1, ABCC3, DNAJC12, PKM,
BSG, GPX4, TFPI, TREM1, KLHDC3, MYLK, CCNB1IP1, PHF1, AQP9, SPP1, TMEM59, SMARCD3, CYBB, SLC39A4, ITPRID2, IFIT2, PARP6, CRYAB, ERBB4, MMP7, TMEM176B, LAIR1, FYB1, CLEC7A, HSPA1A,
EXOSC4, CNPY3, TNC, SPINK2, ID2, MEF2C, SCRG1, TNFAIP2, EGR1, NOTCH2NLA, MFGE8, TRIM38, ACTG2, SLC7A7, EXPH5, BCL2A1, KRT81, VEGFA, TRAM1, SLC16A1, CA2, TXNIP

Gene list: 943
